# LY2090314

Organism: Homo sapiens
Source: Enrichr library Proteomics Drug Atlas 2023
Set type: proteins whose abundance changes after treatment with a compound
Resource: https://www.nature.com/articles/s41587-022-01539-0

Up-regulated or higher (147):
- ACTR3B (actin related protein 3B)
- AJUBA (ajuba LIM protein)
- ALAS1 (5'-aminolevulinate synthase 1)
- ALPK3 (alpha kinase 3)
- ARHGEF4 (Rho guanine nucleotide exchange factor 4)
- ARL4A (ARF like GTPase 4A)
- ARVCF (ARVCF delta catenin family member)
- ASB13 (ankyrin repeat and SOCS box containing 13)
- ATF3 (activating transcription factor 3)
- AURKA (aurora kinase A)
- BBS9 (Bardet-Biedl syndrome 9)
- BHLHA15 (basic helix-loop-helix family member a15)
- BMP4 (bone morphogenetic protein 4)
- CARMIL2 (capping protein regulator and myosin 1 linker 2)
- CBARP (CACN subunit beta associated regulatory protein)
- CCDC14 (coiled-coil domain containing 14)
- CCDC158 (coiled-coil domain containing 158)
- CCDC82 (coiled-coil domain containing 82)
- CCNB1 (cyclin B1)
- CD63 (CD63 molecule)
- CDK6 (cyclin dependent kinase 6)
- CHRNA5 (cholinergic receptor nicotinic alpha 5 subunit)
- CLCN2 (chloride voltage-gated channel 2)
- CNPY2 (canopy FGF signaling regulator 2)
- CPTP (ceramide-1-phosphate transfer protein)
- CR2 (complement C3d receptor 2)
- CTNNB1 (catenin beta 1)
- CYBA (cytochrome b-245 alpha chain)
- CYP51A1 (cytochrome P450 family 51 subfamily A member 1)
- DCP1B (decapping mRNA 1B)
- DGAT1 (diacylglycerol O-acyltransferase 1)
- DHCR7 (7-dehydrocholesterol reductase)
- DNAJB9 (DnaJ heat shock protein family (Hsp40) member B9)
- DPP7 (dipeptidyl peptidase 7)
- EIF2B4 (eukaryotic translation initiation factor 2B subunit delta)
- EIF5A2 (eukaryotic translation initiation factor 5A2)
- ENTPD2 (ectonucleoside triphosphate diphosphohydrolase 2)
- EPB41L1 (erythrocyte membrane protein band 4.1 like 1)
- ERN1 (endoplasmic reticulum to nucleus signaling 1)
- EXD2 (exonuclease 3'-5' domain containing 2)
- F5 (coagulation factor V)
- FBXL6 (F-box and leucine rich repeat protein 6)
- FBXL8 (F-box and leucine rich repeat protein 8)
- FDXR (ferredoxin reductase)
- FKBP14 (FKBP prolyl isomerase 14)
- GALNT18 (polypeptide N-acetylgalactosaminyltransferase 18)
- GALNT5 (polypeptide N-acetylgalactosaminyltransferase 5)
- GDF15 (growth differentiation factor 15)
- GEMIN7 (gem nuclear organelle associated protein 7)
- GLMP (glycosylated lysosomal membrane protein)
- GM2A (ganglioside GM2 activator)
- GSKIP (GSK3B interacting protein)
- GTF2IRD1 (GTF2I repeat domain containing 1)
- HSD11B2 (hydroxysteroid 11-beta dehydrogenase 2)
- ICAM5 (intercellular adhesion molecule 5)
- ITPKA (inositol-trisphosphate 3-kinase A)
- JAG1 (jagged canonical Notch ligand 1)
- JUN (Jun proto-oncogene, AP-1 transcription factor subunit)
- KLF13 (KLF transcription factor 13)
- KMT2B (lysine methyltransferase 2B)
- LARGE2 (LARGE xylosyl- and glucuronyltransferase 2)
- LETMD1 (LETM1 domain containing 1)
- LMF1 (lipase maturation factor 1)
- LRPAP1 (LDL receptor related protein associated protein 1)
- MACC1 (MET transcriptional regulator MACC1)
- MAGED1 (MAGE family member D1)
- MAN1A1 (mannosidase alpha class 1A member 1)
- MARCKSL1 (MARCKS like 1)
- MAST2 (microtubule associated serine/threonine kinase 2)
- MAST3 (microtubule associated serine/threonine kinase 3)
- MCOLN2 (mucolipin TRP cation channel 2)
- MCPH1 (microcephalin 1)
- MOCOS (molybdenum cofactor sulfurase)
- MSX1 (msh homeobox 1)
- MYO10 (myosin X)
- MYO19 (myosin XIX)
- MYPOP (Myb related transcription factor, partner of profilin)
- NADSYN1 (NAD synthetase 1)
- NAT9 (N-acetyltransferase 9)
- NBEAL2 (neurobeachin like 2)
- NDFIP2 (Nedd4 family interacting protein 2)
- NPDC1 (neural proliferation, differentiation and control 1)
- NPTXR (neuronal pentraxin receptor)
- NRXN3 (neurexin 3)
- OPLAH (5-oxoprolinase, ATP-hydrolysing)
- P4HA2 (prolyl 4-hydroxylase subunit alpha 2)
- PAAF1 (proteasomal ATPase associated factor 1)
- PDLIM3 (PDZ and LIM domain 3)
- PES1 (pescadillo ribosomal biogenesis factor 1)
- PLD3 (phospholipase D family member 3)
- PLXNA3 (plexin A3)
- PPP1R16A (protein phosphatase 1 regulatory subunit 16A)
- QPCTL (glutaminyl-peptide cyclotransferase like)
- RAB25 (RAB25, member RAS oncogene family)
- RABEP2 (rabaptin, RAB GTPase binding effector protein 2)
- RBCK1 (RANBP2-type and C3HC4-type zinc finger containing 1)
- RCAN1 (regulator of calcineurin 1)
- RNF146 (ring finger protein 146)
- RNF167 (ring finger protein 167)
- RNF170 (ring finger protein 170)
- RXYLT1 (ribitol xylosyltransferase 1)
- SEC24D (SEC24 homolog D, COPII component)
- SEC61A1 (SEC61 translocon subunit alpha 1)
- SEC61B (SEC61 translocon subunit beta)
- SELENOS (selenoprotein S)
- SEMA3C (semaphorin 3C)
- SH3RF2 (SH3 domain containing ring finger 2)
- SIRT7 (sirtuin 7)
- SLC1A4 (solute carrier family 1 member 4)
- SLC26A11 (solute carrier family 26 member 11)
- SLC26A6 (solute carrier family 26 member 6)
- SLC30A1 (solute carrier family 30 member 1)
- SLC31A1 (solute carrier family 31 member 1)
- SLC38A7 (solute carrier family 38 member 7)
- SLC39A3 (solute carrier family 39 member 3)
- SLC4A11 (solute carrier family 4 member 11)
- SLC4A2 (solute carrier family 4 member 2)
- SLC6A17 (solute carrier family 6 member 17)
- SLFN5 (schlafen family member 5)
- SPPL2B (signal peptide peptidase like 2B)
- STEAP1 (STEAP family member 1)
- SYTL1 (synaptotagmin like 1)
- TADA2A (transcriptional adaptor 2A)
- TBX3 (T-box transcription factor 3)
- TCF7 (transcription factor 7)
- TDG (thymine DNA glycosylase)
- TENT2 (terminal nucleotidyltransferase 2)
- TFAP2A (transcription factor AP-2 alpha)
- TMED3 (transmembrane p24 trafficking protein 3)
- TMEM33 (transmembrane protein 33)
- TMEM68 (transmembrane protein 68)
- TNFRSF10B (TNF receptor superfamily member 10b)
- TNFSF9 (TNF superfamily member 9)
- TRIAP1 (TP53 regulated inhibitor of apoptosis 1)
- TRIM13 (tripartite motif containing 13)
- TROAP (trophinin associated protein)
- TRPM7 (transient receptor potential cation channel subfamily M member 7)
- TSPAN3 (tetraspanin 3)
- TTC13 (tetratricopeptide repeat domain 13)
- TTC17 (tetratricopeptide repeat domain 17)
- TTYH3 (tweety family member 3)
- WWC1 (WW and C2 domain containing 1)
- ZNF12 (zinc finger protein 12)
- ZNF385A (zinc finger protein 385A)
- ZNF503 (zinc finger protein 503)
- ZNF655 (zinc finger protein 655)
- ZNF771 (zinc finger protein 771)

Down-regulated or lower (145):
OPTN CCNDBP1 APBB1 TUFT1 RGS3 LATS2 APOBEC3B NECTIN3 ROR1 ALDH1L2 ZNF564 ESCO2 ODC1 NUF2 IFIT1 ADGRG6 ENC1 CEP97 SLC16A6 NDC80 ZNF740 PDCD4 AKAP12 BCAM FAM117B
CASTOR2 PRSS8 ASPM WNT16 NFE2L3 FBXL2 AXIN1 ERRFI1 TNFRSF6B ADGRF1 PAIP2 NR1D1 TDRKH RXRB LRFN3 MYO1E ZNF217 AXL NOS1AP SDC4 GRHL1 EPS8 NFATC2 ZNF185 PBXIP1
TFPI MKLN1 AKIRIN2 DLG5 TMEM59 ELFN2 GAS2L3 RTN2 ARHGDIB CEP55 FBXL20 KCNN4 GJB3 SEMA4B DDIT4 STMN3 MLPH VSIR ELFN1 CEP44 PCDH1 CALCOCO1 ATXN3 SMPD1 SORL1
FAM117A RB1CC1 WBP2 DUSP6 ITGB4 HELB RTN4R SUN2 SERPINE1 SPATS2L MT1X ARHGEF39 WDR45 PABPC1 MAGI1 EFNB2 MT1E CDC25C ZRANB1 RASGRP2 TNS4 ELF3 ZNF142 RALGPS2 TCF7L2
SEMA6B SLC38A2 PLEKHA3 NEK7 GRB7 KLF3 CENPU ZER1 CDC25B LRP4 KIAA0586 UHRF1 YPEL5 GPRC5A ADD3 CCDC186 MT2A PHF19 FBXO33 BBX IQGAP3 NES TPM4 UBE2E2 CRIM1
EHD2 FCHO2 NDE1 F3 CYP24A1 SPSB3 PJA2 DUSP7 CD109 DUSP5 ARHGAP29 CKAP2L MTUS1 FCHO1 RAB19 SMAD3 CCDC170 NBR1 SORT1 CDKN3
